Organism: Homo sapiens
Source: Enrichr library RNAseq Automatic GEO Signatures Human
Set type: genes differentially expressed between conditions of a GEO RNA-seq study

Up-regulated or higher (250):
ABHD14B, AC240274.1, AC255361.1, ACADVL, ACAT1, ACTC1, ADARB1, ADCY6, AGPAT3, AKR1C3, ALDH3A2, ANO1, AP3B2, APOO, APTX, ARHGEF18, ARHGEF5, ARMH4, ATN1, B3GNT4, BBC3, BCL7C, BDP1, BID, BLTP1,
BOC, BOD1, BTBD1, BTBD7, BYSL, C2CD4C, C9orf72, CAND1, CAPN13, CAPN15, CARD9, CBLC, CBS, CCDC107, CCDC159, CCDC90B, CCZ1B, CDHR3, CDIP1, CDK5RAP3, CEBPZ, CEP295, CEPT1, CHKB, CHRNA3,
CHRNB2, CHTF18, COL16A1, COL1A1, COQ5, COQ8A, CPAP, CPT1B, CPVL, CSPP1, CTD-2192J16.20, CTPS1, CUEDC1, DAAM1, DCAF4L1, DCUN1D2, DDX39A, DHRS4L2, DNAJC25-GNG10, DUS2, EGFL6, EIF2S2P4, EME2, ENO3, ERI1,
EXOC7, EXPH5, FAM110C, FAM178B, FAM20A, FAM229A, FBXL3, FBXO2, FEM1B, FERMT2, FGFR3, FMC1-LUC7L2, GAS7, GOLGA8A, GP1BB, GPR39, GTF2IP4, H2BW2, HBS1L, HMGB1P5, HMGXB4, HNRNPUL2-BSCL2, INPP5K, IZUMO2, KCTD15,
KIZ, KLHL36, KMT2B, L3MBTL1, LACTB2, LAMTOR5, LHX4, LINC00265-2P, LMF1, LMNTD2, LRRC37A2, LRRC37A3, LRRC7, LTB4R2, MALSU1, MAPK8IP3, MFSD8, MICOS10, MMADHC, MNMIP1, MRPL18, MRPS26, MTIF3, MTX1, MUC12,
MYCL, MYO19, NBPF10, NCOA2, NEIL1, NFXL1, NKAPD1, NOMO3, NQO1, NR2C1, NR2C2AP, NRBP2, NTN1, NUDT7, NUP54, OSGIN2, PALS1, PARP12, PCLAF, PDSS2, PHRF1, PI4KAP2, PIDD1, PIGA, PIGG,
PIK3AP1, PIK3R2, PKD1P6, PLP1, PLS3, PLXDC1, PNKP, POMP, PPIL3, PPL, PPP1R16A, PRICKLE2, PRODH, PRRT2, PTPRM, PYGO2, RAB3B, RABGAP1, RAF1, RBL1, RCAN3, REXO2, RGMB, RGPD6, RHEBP1,
RHPN1, RIC1, RIPK2, RNASEH2C, RNF6, RP11-159D12.5, RP11-20O24.4, RP11-259G18.3, RP11-347C12.1, RP4-730K3.3, RPL12P38, RPL22, RPL30, RPL7, SDK1, SEMA6D, SESN3, SETD6, SF3B6, SH3BP5L, SLC27A2, SLC27A4, SLC35A1, SLC35G2, SMIM3,
SMN1, SMYD4, SNAPC3, SPAG5, SPCS2, SPRY2, SRCAP, SREK1IP1, SSBP1, STK17A, STK3, STOML3, SULT1A3, SYS1, TAF1C, TEX14BP, TMCC3, TMEM219, TMEM255A, TMPRSS11B, TMPRSS9, TOB2P1, TONSL, TPD52, TRAFD1,
TRAK1, TTC21B, TTC23, TTC27, TTC4, TUFT1, UGT8, ULK4, USH2A, VPS13C, VPS36, VWCE, WASL, WDR27, WRAP73, XRCC2, YPEL2, ZBTB8B, ZC3H10, ZIC1, ZNF226, ZNF280B, ZNF75D, ZNF780A, ZSWIM7

Down-regulated or lower (250):
AMBRA1, FICD, LGALS8, ACTBP2, OTUD7B, PEX14, TMED10, PLA2G12AP1, HAUS6, SCML1, CHPF, RRS1, PMPCB, HYAL2, INTS13, USP6, TDP2, ARF6, TRMT10C, CTD-2550O8.5, NAA50, CD248, RBMS2P1, DEGS1, PRR14L,
SARM1, RBM47, TAPBP, AC008522.1, CD24P4, UBE2L6, ADAM8, PSMA5, RP11-503N18.5, CYP20A1, SERPINH1, FXYD7, ZNF2, AK4, NIM1K, PAQR7, SMN2, PHETA1, MRPS31P5, TIMM17B, DGKZP1, CLIC4P1, CD320, ADGRF3, NOMO2,
WDR89, EEF1A1P5, DTX2, NPTN, RPL6P27, NOP16, BRI3, KDM7A, GNB4, PEBP1, CALR, SPNS1, MFAP1, NDFIP1, CDK4, HERC2P3, PTPN4, ENPP2, SPOCK1, GAPVD1, GPSM1, RNF135, GSTZ1, SMAD7, APP,
NEU1, BRWD1, OLFML2A, THY1, AC002398.9, DNAJC7, SPATA33, KLF9, SVIP, ZNF875, TMEM132D, TSPAN9, SDC1, GET4, TSPAN13, CHRNB4, MFSD11, GLTP, NKD2, DNAJB12, TTK, CLK2, ZNF777, TRAPPC9, PTPN3,
ZNF177, VKORC1, MRPL4, SCLY, VAMP3, RAET1G, ADAMTS1, ZSCAN18, ADAT3, CYB5R4, R3HDM2, PCDHA8, TADA2A, PCDHGB6, NECAB3, PMS2, TMT1B, C1QTNF6, TAF6L, MME, SLC5A5, PROSER2, RPS25, BLM, RRP1,
LRRC37A, FAM78A, DPM2, CYB561D1, MRPL44, RGPD1, SNX33, NOL9, MAFG, BFSP1, NDUFB9, LBHD1, AC007192.4, RALY, WDR72, EBAG9, CH17-124M20.1, NAB2, FYTTD1, SUSD4, ARMC9, SLC1A1, ZNF672, LPIN1, ZNF628,
C3orf52, IGFBP3, NBPF26, CREBZF, SRXN1, SCD5, LRRC75A, CYB561A3, TENT2, RP11-255H23.2, VASH1, ZC2HC1A, ADCK2, PKD1P5, GOLGA8B, ZNF276, AP2A1, PKIA, MRPL30, PGBD5, C1R, DIPK2A, N4BP2L2, RBM14-RBM4, ZNF12,
SFRP2, PCED1B, MIDEAS, TMEM120A, STIMATE-MUSTN1, UQCRFS1P1, CNIH4, PTRH1, RP11-697E2.7, MAP1LC3B, MAN2A2, CCDC59, ADIPOR2, CEP89, RPAIN, MAGEF1, SCARB1, HMGCS1, RNF144B, PRDM11, TEX2, CPT1A, SPAG17, CLEC12A, G6PC3,
CTAGE4, HILPDA, ZNFX1, RP11-544M22.13, SGK1, RBFA, ZNF490, FGF19, TADA1, RPL17, LCOR, TGFBR3, ATG4C, DYNC2I2, AL049829.1, PTP4A3, PYM1, PCDHA14, ASIC1, CYYR1, MAGI3, KDELR1, SPATA13, RP11-340I6.6, RELA,
TNRC6B, PLD2, TMT1A, VPS11, OLFM2, FBN1, MOB1B, SRGAP2C, RASD2, FAM13C, FXYD5, NPDC1, RP11-2C24.9, ZNF783, PLA2G3, TMEM108, TMEM140, PLD5, BRI3BP, LL22NC03-80A10.6, FAR2, PSMD4, EFNB1, RP11-73M18.2, GORAB

Set: Embryonic Hescs Sirna-Mediated Hesc-Essential GSE103846 1
Study: GSE103846
